CPC010 PC3 6H-BRD-K06765193-10.0
Homo sapiens, Enrichr library LINCS L1000 Chem Pert

Set type: genes differentially expressed after treatment with a drug or compound
Resource: https://clue.io/

Up-regulated or higher (15):
DTL HSPH1 CACNA1I MELK HSP90B1 PTK2B C5 CASP1 ALDOB BRAP EIF4ENIF1 IGHM DAP DICER1 ITGA5

Down-regulated or lower (14):
- C2CD2 (C2 calcium dependent domain containing 2)
- ALDH7A1 (aldehyde dehydrogenase 7 family member A1)
- CCL5 (C-C motif chemokine ligand 5)
- BZW1 (basic leucine zipper and W2 domains 1)
- ATF1 (activating transcription factor 1)
- AQP1 (aquaporin 1 (Colton blood group))
- CCDC40 (coiled-coil domain 40 molecular ruler complex subunit)
- ITCH (itchy E3 ubiquitin protein ligase)
- TLE6 (TLE family member 6, subcortical maternal complex member)
- HNRNPH3 (heterogeneous nuclear ribonucleoprotein H3)
- OPLAH (5-oxoprolinase, ATP-hydrolysing)
- COPS8 (COP9 signalosome subunit 8)
- CCDC33 (coiled-coil domain containing 33)
- TMCO1 (transmembrane and coiled-coil domains 1)
